Organism: Homo sapiens
Source: LncRNA2Target, expression changes after lncRNA knockdown or overexpression (part 2 of 2)

Genes that go down, continued:
AF013593.1, VSTM2L, NHP2P1, CTD-2213F21.2, GPR12, PLA2G1B, CTC-559E9.8, AC011385.2, LRRIQ4, DDX18P5, LINC02984, RP11-666A1.5, CTD-2369P2.4, AC093166.2, CD3E, RP11-138A9.1, FGF1, RP11-627G1.1, MAFA-AS1, MIR497HG, ENSG00000252473.1:SNORA67, AC092299.8, RP11-804A23.4, RP11-346I3.4, LINC00427,
SLC6A18, GPR68, RP11-367H5.8, CHIAP1, FGF21, RP11-439E19.8, RP11-24F11.2, SYT16, CLPP, C6orf47-AS1, ZNF355P, TAS1R1, ENSG00000238857.1:snoU13, AC093732.1, RP11-296P7.4, ASB13, AIPL1, OPN1SW, CTD-2012K14.3, RP11-474I16.8, ZFY-AS1, OR10R3P, RP3-395M20.7, C10orf67, RP11-566K19.6,
RP3-355L5.4, RN7SKP57, RP11-1094M14.12, RP11-66B24.4, KCNK15, RP11-151M7.1, VCAN, TTLL11, CAPN2, RNU6-564P, AC010240.3, SHLD1, TRAV13-1, PANX3, AC005831.1, THAP12P1, RP11-347D21.4, RP1-86D1.2, RP11-497G19.1, RP1-172N19.4, UNC93B3, SLC22A16, RP11-395I6.2, MTNR1A, RP11-355I22.7,
RP11-490F3.1, EVI2B, ALOX15, GAS2, HMGN2P11, TSPAN11, ELL2P1, RP11-640B6.1, ADAM3B, TMEM150B, CTD-2072I24.1, JUP, NICN1-AS1, THAP10, CFAP298-TCP10L, RP11-574K11.5, RP11-359B20.1, RP11-1099M24.8, RP11-309M7.1, PCDHGB7, SSTR5-AS1, MLC1, SLC38A5, ENSG00000252440.1:U3, RP11-487E1.2,
AC009120.10, RP11-175I17.2, AC138517.1, AC093899.3, LOC124904975, RP11-566K11.5, RP11-3M1.3, C5orf47, RN7SL617P, LRRN2, RP11-74C13.4, UBA7, BARX1, SIRPA, APOL3, CTD-2265O21.7, CTD-2324F15.2, RP11-22C11.2, ENSG00000238604.1:Y_RNA, GUCY2F, AC074091.1, TARDBPP2, VPS26BP1, PSMC1P7, SCN4B,
TMEM126A, RP11-330A16.1, DCLRE1A, RAD21L1, TP53TG5, RP1-302G2.5, CPHL1P, NDP, CTD-2620I22.2, CTD-2330K9.2, RP11-758M4.4, RP1-118J21.25, TAS2R46, AC018735.1, RP11-62H20.1, AC022819.1, NANOS2, ZP1, RP11-108M9.5, RNF207, RP11-466G12.2, HNRNPA1P53, AP003774.4, RNU6-485P, SNORD8,
LINC01077, GALC, DNAH7, CTD-2611K5.5, AKT3-IT1, NPM1P43, RP11-359G22.2, MIR3202-1, RP3-521E19.3, PDE8B, ERVE-5, RP11-153M7.3, RP1-37N7.1, RP11-91I20.3, U3, CDHR4, GZMK, VNN2, RP11-1396O13.22, RP11-169K16.6, RP4-665N4.4, ZNF608, MIR4762, LYST-AS1, FAR1-IT1,
SLC51A, RP11-680F20.10, CXCL8, RP11-51J9.6, RP11-652G5.1, CCDC102A, RP11-305M3.2, NPIPB1P, RP11-68L18.1, COL6A3, AC097713.5, RPL36P16, RP11-293M10.5, RP11-227H15.4, FAM182A, RP11-241F15.7, SLC6A19, AC008073.9, RNU6-1156P, EFHC2, CTC-428G20.1, POU5F1B, NOS2P1, LA16c-380H5.4, NRROS,
HNRNPA1P68, RP11-305L7.7, RP11-107G24.3, MIR4518, MACC1, RP11-382E9.1, RNA5SP354, ZMYND8, DUTP8, HSH2D, RP11-946L16.1, HMGN1P20, NLRP6, RP11-412B14.1, AC018445.1, CTB-55O6.4, AC098831.4, RN7SL181P, COL6A4P2, LAMA4, RP5-963E22.5, HNRNPA1P45, RP11-84O12.2, RP11-7K24.3, DUSP2,
AC005559.2, RP11-62H7.3, TBXAS1, RNU6-1279P, RP13-152O15.5, TUBBP10, S100A1, RPS7P12, FBXO39, TMEM278, SUMO1P4, RP11-544M22.1, RXRA, RP11-678G14.4, RNU6-1237P, IL31RA, HNRNPA1P46, FGD3, ANKRD18EP, RNU6-1056P, TRIM63, CTA-397H3.3, VAT1L, OSTCP5, RP13-507P19.2,
CTD-2369P2.8, MIR563, RN7SKP120, PTK2, LDHBP1, CTD-2503O16.4, RN7SKP95, RP11-34A14.3, AC003088.1, CXCL1, RP5-1021I20.1, ENSG00000238991.1:snoU13, RP11-835E18.4, GAPDHP19, MAPK10, HNF4A, IL16, RP11-673E1.3, FAM216A, AC006262.6, OR2A20P, RP11-18H21.1, PPP1R1B, NR5A1, AC008265.2,
RP11-2C24.5, CTD-2162K18.3, AC072062.3, TIMP4, LINC00957, RP11-252E2.1, AL392086.1, INHBE, CTC-228N24.1, CD1B, CIB3, AC108218.1, LL21NC02-1C16.2, WHAMMP3, SHISAL2A, RP1-310O13.7, AF011889.2, NOP16, ARMCX4, PCDH12, RP11-135J2.4, HTR7, OOSP1, PTPN7, ASS1P11,
AC018890.6, RP11-165A20.3, RPS5P7, CD79B, RP11-362K14.5, RASGRP4, CTA-331P3.1, HNRNPCP8, TTLL9, KCNJ6, FRMD4A, FABP5P3, WDR43, GTF2IRD2P1, CXCR2, RP11-810P12.1, CEACAMP5, RP11-38L15.3, AC005616.2, ITIH2, RNU6-42P, LRRIQ1, BMP10, AC004041.2, MUC13,
RP11-490K7.1, CD244, EIF4A1P8, PPIAP7, LOC124904151, AP001615.9, RP11-138E9.2, RP11-302B13.5, RP11-114N19.2, AC007560.1, RNU6-482P, AC073834.3, RP11-191L17.1, RP11-728L1.1, RP11-531A21.4, RP11-1109M24.5, RPS10P2, DACH1, RP11-513G11.3, AC108066.1, RP11-662J14.2, MYBBP1A, RMRPP2, RP11-75C23.1, CECR7,
RP11-379B18.6, MTRNR2L5, RP11-806L2.2, CST5, PCDHAC1, SNORD116-6, AC007566.10, OSBPL1A, AC006480.1, CTC-338M12.7, ZFAT-AS1, RGS3, CFAP58-DT, COLEC11, RP5-956O18.3, RP11-346E8.1, AC053503.4, AL512652.1, OR7E161P, TIGIT, RNA5SP103, DUXAP4, AC097374.2, AC024082.4, AC008155.2,
RP11-12A2.1, ANOS2P, RP11-209D14.2, PDXDC2P, RP11-797A18.3, MRPL15P1, RP11-662G23.1, DAPP1, NFE2L3P1, RP1-69M21.2, AKR1B1P2, RP6-206I17.3, PROZ, AC092614.2, RP4-620E11.4, CTC-244M17.1, RP11-291L22.4, AC007253.1, FAM124B, RP11-445F12.1, RP11-308B5.2, RPL21P127, CCR6, FLJ27365, SMC1B,
CKMT2, RP11-353N4.4, ALG1L2, RP11-1398P2.1, RN7SKP38, RP11-3K16.2, RP11-15F12.1, MIR181D, PEX5L-AS1, RP11-21A7A.3, SHC1P1, MIR4688, AGBL4, ENSG00000238781.1:snoU13, KIF4CP, FAM133DP, RPL36AP39, RP11-218I7.2, RP11-65N13.8, RP11-162J8.3, PRSS46P, HIGD1AP12, ENSG00000251775.1:ACA59, NFAM1, SPTA1,
FAM163A, RP11-201O14.2, MIR4514, KLHDC9, CTC-527H23.3, RP11-71G12.1, RP11-469N6.2, KISS1R, RP11-242O24.3, ATP5MKP1, FAM86FP, NACA2, RN7SL644P, IL34, RP11-344P13.3, RNU6-53P, PKD1L2, AC091492.2, OSTCP1, GHc-210E9.2, RP11-426C22.5, SNRPEP3, RP11-452K12.3, CPN1, RP11-13J10.1,
RP1-59D14.1, AC078899.4, AC005592.3, MAP2, CTD-2184D3.5, RP11-439E19.1, TMEM117, LINC00304, LYZL4, UOX, AC002519.6, AC005624.2, RP1-92O14.6, RP11-380O24.1, RNU7-125P, F5, U40455.1, RPL39P33, DSG4, CHAT, RPS2P6, RP11-927P21.6, GBP1, PLA2R1, RP4-675G8.4,
TTC6, AC009133.17, NPM1P38, KCNJ1, AGAP10P, CACNA1F, ADIPOR1P2, IGHV1-17, CHST5, SYTL5, RP11-431M3.2, ADAMTS4, MUC4, CTB-11I22.2, DYNLT4, POLR1B, A3GALT2, CTD-2193P3.2, MT1CP, MIR219A1, CCR3, RP4-745E8.2, RP11-104L21.2, RP11-302M6.5, RP11-775D22.2,
NCS1, RP11-45M22.3, CYP4A22-AS1, RP11-382A20.5, TMEM100, CD55, TRAV1-1, RP4-633I8.1, CD1A, KRT3, WDR4, RN7SL76P, RP11-1100L3.4, LINC00165, CCR7, RP11-467K18.2, RP4-537K23.4, RP5-1069C8.2, RP11-150L8.3, FTH1P22, PRDM12, AL591479.1, AC105344.2, RNA5SP512, GPR173,
RP11-216N14.8, SPMAP2, RP11-9G1.3, RP11-347H15.2, RP11-835E18.5, ESPNP, AC002368.4, ADIRF-AS1, AFAP1, RP11-15B17.2, LINC00593, KLHL2P1, AC069277.2, IL5RA, OSTCP2, MIR3917, TLX1NB, RPL5P16, RP11-155G14.1, ABI3, RP13-461N9.2, ENSG00000207213.1:Y_RNA, MICOS10P2, MIR4753, MIR3143,
AC020571.3, RP11-682B13.2, RP11-493L12.4, RP5-1115A15.1, RP11-463O9.9, OXT, ZFR2, AC111186.1, RPL39P6, AKNAD1, RPL17P45, DYDC2, RP11-326G21.1, AC008691.1, RP11-478K15.6, RP11-48G14.2, TRIM74, RP11-15I11.3, EN1, AC005780.1, AC013262.1, CTB-46B19.2, RP11-420K8.2, SH3TC1, TYROBP,
RAB19, RP11-388G3.1, RP11-638I2.10, COLCA1, RNU6-34P, LA16c-361A3.3, RP11-53B2.3, RNU6-876P, ELOVL2-AS1, GTF3C6, HPDL, RP1-288M22.1, LINC00882, NDST1, RNF212B, RP11-271K11.5, CTA-331F8.1, ZNF343, RP11-80F22.5, AC087650.1, RP11-480G7.1, CNOT6LP1, FAM27E2, HNRNPA3P3, ANKRD34C,
RNU6-11P, AKR1B1P1, TPSAB1, HOTAIR, APOB, RP11-384L8.1, MIR103A1, CDC50B, AP001055.6, AC008278.2, AC103563.9, CTD-2540M10.1, MIR3174, AC073321.3, AC068669.1, PLXDC2, RPS6P8, IGHV3-73, RP11-461A8.1, DSCAM, RP11-700J17.1, RP11-326A19.5, MIR1302-3, UBE2V1P11, RP11-507M3.1,
AC090954.5, CTD-2228K2.1, RP11-3B7.7, BCAS1, AC105402.3, RP11-80I15.1, CDC42EP5, AC017104.6, RP11-305B6.2, SHROOM2, SYS1-DBNDD2, RPL31P59, RP11-57H14.3, RP11-145M4.3, AC012358.8, GNAI2P1, TMEM179, ZNF710, CLCA2, RP11-273G15.2, RP11-627K11.4, TRAV14DV4, RP11-542M13.3, CD5, RP11-488I20.5,
RP11-179H18.4, RP11-61E11.1, PERM1, TRPM6, RPL23AP81, EHMT2-AS1, RP11-677O4.6, ENSG00000271794.1:snoU13, CD19, RP11-274J2.1, RP5-1185I7.1, RP11-7O11.3, RP11-247A12.7, CTTNBP2, RP11-216F5.1, CAPSL, AKR1C2, OR7E89P, RP11-711K1.8, RN7SL543P, OR10R1P, RP13-516M14.2, AQP6, RPGRIP1, RP11-317P15.4,
CD6, RP11-362A1.2, RP5-890O15.3, RP11-517O13.1, CTD-3220F14.1, RP1-144F13.4, LARP1BP3, RP11-243E13.1, RP11-480G7.2, RN7SL490P, RP11-145H9.3, RP11-561O23.5, RP4-644L1.2, RHEX, CFAP47, SACK1B, RP11-752D24.3, RP11-689B22.2, UNC5D, HNRNPA1P69, AC023672.1, CRYGN, RP11-419J16.1, RPL7P50, TNNI1,
BANK1, SNAP91, OR9A3P, NPCDR1, HMGB1P3, RN7SL118P, RP11-555K12.2, AC005534.8, BCAR4, ABCC3, CELSR1, ST8SIA1, RP11-488L18.8, HMGN2P35, FAM106B, SLC34A3, AC008074.3, RP11-6N17.3, RP11-457M11.6, MIR3128, LINC00327, CTD-2314B22.3, ENSG00000272464.1:snoU13, SNORA12, UBL4B,
RP11-96J19.1, RP11-798G7.5, GRIN3B, IGHV1-69, AC007464.1, RP11-436G20.1, RPL17P44, PINLYP, RP4-553F4.6, DPYSL4, TMEM51-AS1, PFN1P9, KCNAB1, PDZK1IP1, HNRNPA1P29, RP11-672L10.4, RP11-85F14.1, AC011322.1, AP000253.1, IFIT1B, RNU7-181P, AC003682.17, ADPRH, RP11-1324A7.2, RP3-395M20.9,
RP11-12N13.1, AC097495.2, RP11-702B10.2, SLC27A5, UNC93B5, AC010760.1, RP1-177A13.1, CTD-2311A18.1, CTD-3064M3.4, RGS14, RP11-480N24.3, IL9RP4, AC114730.11, MIR1296, ST13P2, RP11-420A6.2, AL353354.2, TNFSF12, AC139100.3, ENSG00000238775.1:snoU13, AC093802.1, RP11-404F10.2, SCN4A, RPL29P2, RP11-319G9.5,
DTX1, CTD-2540B15.7, LOC124900436, RP11-331F9.3, RP11-12D24.10, GP1BA, RP11-143M1.4, AC009974.11, CTD-2013M15.1, RNU5E-10P, PTCRA, PTPMT1, TTC24, PRDX2P1, GGT6, RP11-666A20.4, RP4-794H19.2, RP11-255E6.6, SHLD2P1, HEPH, TMED11P, RP11-195F19.5, RPL5P35, HCG4, CLDN7,
RP5-1065P14.2, ECSCR, RP11-428G5.1, KCND3, CTA-221G9.10, CTD-2235C13.2, CDC27P1, FTLP12, MEI4, RNU6-1147P, TREH, AC005077.8, AC079612.1, TMEM121, SCT, RIN3, STK24-AS1, CTC-484P3.1, RP11-288L9.4, TNNT2, RP11-297C4.2, LINC00861, RP11-336A10.2, RP11-22B10.3, TSHR,
RP11-32K4.1, MIX23P1, SETP8, WNT1, RN7SL239P, CTC-498M16.3, PCDHGC4, RP11-245C23.3, RP11-39K24.4, MIR3180-4, SIT1, PCBP2P3, LINC00941, KB-1440D3.14, EPHA2, ZAP70, RN7SL113P, ENSG00000238805.1:snoU13, AC005786.5, ASCL2, TRBV20-1, TMEM17, TRAV8-2, RP11-531A21.3, RP11-311H10.7,
CTD-2616J11.11, BACH1-IT3, HNRNPCP4, RP11-6K23.1, EFS, RP13-539F13.2, IGFALS, MGAT3, SASH3, RP13-75G22.1, SNORD116-1, RAG1, AC005007.3, ELFN2, RP11-316K19.3, VPS26AP1, RNU6-90P, SPDYE3, ENSG00000258465.2:DCAF8, CTD-2012J19.3, DPPA3P1, ADORA3, RP11-1396O13.1, TTC3-AS1, POU5F2,
CMAHP, LINC00886, RN7SKP23, RP4-753M9.1, POU6F1, AL589739.1, RP11-112N23.1, RP11-80I15.4, GS1-257G1.1, MKNK2P1, SNORD105B, ACSBG2, INMT, AC006445.6, RP11-43D4.2, RP11-128M1.1, CTA-384D8.35, IGLC5, CTD-2315E11.1, RP11-51C14.1, RP1-261D10.2, BEND3, RP11-204N11.1, RP11-552F3.9, RNU6-126P,
RP11-747H12.6, RP11-126K1.9, PTGIR, LINC00226, CD160, LDLRAD4-AS1, CGB7, RP11-524F11.1, SHROOM1, SNORA80D, RP11-178C3.2, RP11-251M1.1, PCDHGA6, AMMECR1-IT1, RP11-290M5.4, RP4-584D14.6, RP11-73G16.2, ARL11, AC005276.1, RP11-29B9.2, ACR, RP1-90G24.11, CFL1P3, RP11-21A7A.4, STRA8,
RPL22P19, RP11-54I5.1, PCDHGA8, LOC124900324, RP11-104O19.2, RP11-1060J15.5, RP11-430C7.2, PLSCR2, RP11-667M19.4, CYP19A1, MIR1229, CTC-786C10.2, RP11-380M21.4, PYHIN1, ZDHHC8BP, LINC01611, RNU7-45P, RP11-469N6.1, RP11-135A1.2, ANTXRLP1, AHNAK2, EVPL, IGHV5-51, LA16c-366D1.3, RP11-110H1.9,
SLC32A1, AGAP1, RP11-452K12.7, DIO3, RP11-6N17.6, AC020743.2, RP11-692M12.5, NBPF25P, RNU6-548P, RAB29, RP11-1112J20.1, MMP23B, AC024592.9, THEM5, EPS8L2, AL031721.1, RP11-15K2.2, CTD-2562G15.2, RFESDP1, MIR548AC, RN7SL385P, MIR4673, SOAT2, AL022341.1, RP11-666F17.1,
PPP1R11P2, AC007618.3, RP11-894P9.2, XXyac-YX65C7_A.2, CTD-2325A15.2, RP11-10F11.2, SLIRP-OT1, LMLN-AS1, RNASEH2B-AS1, AP000936.2, CTD-2342N23.3, RP11-583F2.6, TRAJ29, RAET1E, AC017104.4, RP11-84C10.4, TPTE2P1, GPR174, ALDH1B1, TAS2R43, IGLV6-57, CEP41, RP11-160C18.2, RP11-809N15.2, SLC52A1,
ANKRD1, RP11-144L1.4, IL40, MIR148B, RP11-161I6.2, VSTM4, RP11-182L21.5, RNY5P1, CC2D2A, RPL21P42, KB-1410C5.4, RP11-501C14.7, JADE2, AC011290.5, RP4-800J21.3, KAT2A, ZNF197-AS1, RP11-733D4.1, RP11-421L10.1, MZB1, CACYBPP1, MIR558, RP11-553L6.2, AL356806.3, MIR4520-1,
TTC4P1, CTC-505O3.1, RP11-46C24.5, USE1, LRFN1, LINC02903, IL5, SUB1P4, RP11-307C19.3, RP11-84H6.1, DAB2IP, WFDC5, AC012512.1, AC131571.2, JCAD, THA1P, SNORD14, ZNRF3-IT1, CTB-187L3.1, CTD-2522B17.6, RP11-141M1.3, RP11-640N20.1, RP11-261N11.8, AP000322.54, TRBV5-3,
RP11-411K7.1, TMPRSS3, FCRLA, AC123023.1, RP11-136K14.2, PCDHB2, AMBN, RTL3, CTLA4, ENOX1-AS1, TGFBRAP1, RP11-222K16.2, KCNJ13, SEPTIN12, RP1-16A9.1, RP11-863P13.6, AC087793.1, GFAP, RP11-146D12.2, RP11-1094H24.3, TCERG1L, GAPDHP26, WDR87, CTC-329D1.3, HCAR1,
RPL23AP68, LGI3, CTBP2P1, RP11-1293J14.1, RNU6-742P, RP11-28B23.1, RP11-478C1.7, GPR84, RP11-849N15.4, RP11-368M16.7, ENSG00000252525.1:snoU13, CTD-2516K3.3, AC068522.4, RN7SKP232, RP11-248E9.7, RP11-363J20.1, GUCA2A, CTB-58E17.5, SLC5A11, ETV4, CCDC50, MMRN2, LDLRAD2, RNU6-479P, MYO7B,
RP11-13N13.6, AC103801.1, RP3-395M20.2, HMGB1P41, RP4-631H13.6, RPL17P20, RP11-8P13.1, IGHV3-37, ATP1A2, RN7SL390P, ASNSP1, IGHV3-33, OSBPL9P1, ITGB2, CTD-2320G14.2, RP11-285G1.9, ADGRG3, SEMA5B, TGM5, RP11-797M17.1, RP11-1217F2.1, AP001057.1, NUDT3, CASC11, RP11-428G5.7,
RP11-77E14.2, ERAP2, CTD-2542C24.7, GSTO3P, LENEP, RP11-495P10.7, TRAJ12, PCDHGA7, MIR623, ODAD2, RP11-288I21.1, RP11-479J7.2, PTP4A1P7, AC015818.3, RP3-525N14.2, OR7E39P, RP11-449P15.1, RP11-305L7.5, CTB-158E9.2, RP11-560B16.5, RP11-7F17.1, EEF1A1P31, AC018867.1, RP11-567M21.3, RP11-645C24.4,
RABGAP1L-IT1, RP1-45N11.1, ALDH3B1, RP11-344P13.4, TSPAN16, ARHGAP15, AC015815.2, NR2F2, ADAM1B, RP11-642D6.1, AL136531.1, CHRNB2, GAPDHP58, RP11-470L19.2, AL117209.1, AC006116.20, TENM1, RP11-206L10.8, EBF3, LINC00402, MIR4421, RN7SL242P, SSR4P1, RP11-363N22.2, RP11-76E12.1,
CTD-2582M21.1, TMEM132E, AC124914.3, ARHGAP8, LMOD3, SLC25A43, RP11-576D8.4, CTPS2, CYTL1, RPS24P17, SUCLA2P1, KRT18P1, RP3-391O22.1, MIR4480, RIMBP2, CTD-2568A17.5, RP5-977B1.11, RPS3AP15, DPY19L2, ARL10, RP11-433M22.2, RP11-809C9.2, RP11-219G17.4, AL590762.6, RP11-5L12.1,
MIR3125, RNU6-327P, CD200, IGHV3-74, LINC02763, FLJ00273, RP11-737O24.2, ZNF532, ST20-MTHFS, MYL2, RP11-804A23.1, RPS4XP23, RP11-53I6.5, SERPINF1, RTL4, AC018470.1, RP11-215H18.5, RP11-178L8.9, RP11-68I3.7, CTD-2555O16.3, SPIN2A, RP11-90H3.2, CKS1BP5, NLRP8, PAX4,
AC083884.8, RP11-866E20.1, TAF9P3, PPIAL4G, RP11-463J10.3, SLC12A1, SBK3, ADCY7, AC074212.3, TPI1P3, RP5-837J1.4, GPR17, RP11-2E17.2, AC022596.6, EMID1, RPL17P37, AF235103.1, RP11-843B15.3, RP11-461H3.2, RP11-723D22.2, CHST3, AC006115.1, RN7SL128P, MTND5P10, LRRC49,
HEPHL1, AP000356.1, RNU6-137P, TACR2, RP4-773N10.6, RPS27AP3, RP11-1E3.1, RP11-1055B8.6, CSF1

Targets reported both ways (1):
- Y_RNA

Experiment: lnrCXCR4 experiment 189
